# OE-75-WF43_10uM

Organism: Homo sapiens
Source: Harmonizome dataset NIBR DRUG-seq U2OS MoA Box Gene Expression Profiles
Set type: drug perturbation
Association: gene-drug perturbation associations by differential expression of gene following drug perturbation
Measurement: gene expression by RNA-seq

Dose=10uM, 8-(2-(3,5-Dimethylpiperazin-1-yl)-4- targeting EED (Novartis, 139346228)

Increased expression (438):
TIMP1, ATP6V0B, CTSB, MMP9, SQSTM1, HMGA1, HRNR, UPP1, KISS1, ITM2C, PRR9, TGM2, MT2A, ITGB5, MMP1, SPHK1, FABP4, DEFB103B, TNIP1, EIF4EBP1, SIGLEC15, TM4SF1, LINC02762, GSTO1, FKBP1A,
CLTA, SCG5, RNASEK, ESM1, PSMD2, ARPC1B, CCL3, CD59, ID3, ITPA, IL36B, MAPKAPK3, SMAGP, DCDC2C, SH3BGRL3, FOXD1, PFN1, IL1A, TMEM147, TSPO, ROBO4, SAA2, RPS19BP1, SSR3, AUP1,
PPP1R15A, RHOC, CIB1, MFSD2B, MT1H, FOSL1, HMOX1, MVP, MYCT1, RPS15, CSNK1E, SOD2, NOP10, IL4I1, RANGAP1, SPNS1, IL24, SH2D5, VGF, ISG20, G0S2, RNF145, MMP3, ETV4, HGS,
SELENOM, ALPL, ADRM1, RELB, GUK1, ZNF114, LAMA1, MT1X, GLRX, PLAUR, MRPL13, HTN3, ERCC1, RPLP2, SLC3A2, TRAF1, CLTB, MAP2K3, IRAK1, CD44, DESI2, CYP1A1, SDC4, MYDGF, PPP1R14B,
IER3, LAMTOR1, FASN, NEDD4L, GALE, SERF2, SLC25A37, AVPI1, NLRP3, MAFF, KLHL21, COX6B1, IL32, CYSTM1, UBA52, PLEC, SP140, OCIAD2, RPL31, RPLP1, ANTXR2, RPS5, PFDN2, AP2S1, ETNK2,
SNX8, PPP1R18, PHC2, UBC, RGL2, EFHD2, GRN, FTH1, MGLL, MGAT4B, DMAC1, CLIC1, SHC1, FAU, ARHGAP22, OSBP2, AGTRAP, LAMC2, PQBP1, SLC52A2, M6PR, RFTN1, PSMG3, TNFRSF12A, CD63,
TSTD1, SNU13, TPST1, SYTL3, APRT, CD68, NPDC1, GRINA, SHISA5, PRELID1, FXYD5, TIE1, GMFG, RPL18A, CTSS, HLA-E, RHOG, C8orf33, PPIF, NME1, KRT18, LRRC8A, OAF, BIK, RHOF,
MT1E, OSCAR, RPL38, TOMM34, TMEM205, DCTD, SUPT5H, TMEM158, LETM2, MCRIP1, FMNL1, SLAMF9, DUS1L, AMDHD2, CEBPB, LY6E, MRPL12, RCSD1, NFKBIE, GIT1, PSMB7, EGFL7, ZNHIT1, CASP4, GNG11,
EVA1A, GNPDA1, VPS25, MGAT5, SPINK1, RPL28, TMSB10, TPD52L2, MRPL41, CUTA, SLC6A8, DDIT3, ZNF593, ATP5MC1, FAM50A, BIRC3, SLC25A19, CLEC11A, EEF1AKMT4, KIFC3, MFSD12, AMPD2, PTRH1, SMOX, SRMS,
NPM3, TMOD1, EHBP1L1, IER2, NFKB2, LTBR, PLPP2, CD22, MFGE8, VAT1, DNMBP, OPTN, TMEM132A, DGKI, TSPAN4, ESRRA, ABTB1, MYH16, VAC14, CSTB, ATF4, CD82, PDLIM4, NME1-NME2, CAMK2N1,
PLAU, HS1BP3, ATP6V0D1, DNPH1, PLK3, RNASEH2A, TRIB3, CEBPD, TMEM208, IMP4, SLC25A39, LRP10, PTPRN2, WDR45, SCAMP3, RPL35A, GABARAPL1, PES1, GRAMD1B, DPM2, B3GAT3, MPV17, PEA15, ST6GALNAC4, SLC30A3,
DRC4, RPL26, RPL37A, GALNT18, FDPS, ZDHHC5, SUN3, SSR4, CATSPER1, COMMD5, CTTN, MAD1L1, ITGA2, CCL3L1, RHBDF2, ZC3H12A, SEC61A1, A2M, SERPINB8, IRAK2, HDAC5, TTC9B, PLEKHB2, STX3, ZNRD2,
MPRIP, CTNS, CSNK2B, MROH1, CXCL3, TFE3, TFPT, AGO2, SPRR2D, CORO2B, VGLL4, WWC1, YIF1A, SERINC3, ATP13A2, SLC66A1, SLC20A1, RACK1, CLCN7, RPS21, SIGMAR1, PI3, TSPAN5, FAM177B, MAFG,
MYEOV, TMEM258, CSF2, FAM174C, RAB7A, NPAS2, NSMF, GPR176, FOXO1, CACNA2D4, GPX4, MVD, SERPINA1, CCDC137, UBALD2, CDC42SE1, EIF5AL1, SFXN3, IKBKE, IFITM2, FDFT1, CLMB, MYC, DHX37, PPAN-P2RY11,
TMBIM6, BEST1, SNRPD2, DHCR24, DVL1, CLUH, PRDX5, BEX2, TRIML2, FURIN, STARD3, SLC43A3, VEGFB, TMBIM1, YDJC, ETV5, EIF3G, MAP7D1, MMP10, MADD, METRN, REEP5, JSRP1, STX1A, PPY,
ATP2B1, PHLDA2, EGLN2, RPL37, BIRC2, ALG3, FBXO32, HRK, ATP5ME, ABHD14A-ACY1, GOLGA7B, MRPS2, HDAC9, S100A11, SLC1A5, HEXA, CYB5R2, SHANK3, RPL19, NRIP3, CTSD, PSMD12, ENO2, SFTPA2, RBCK1,
ENG, RPL36, RGS3, TBKBP1, NSDHL, SLCO4A1, MC5R, TRMT112, FLCN, CST7, ATP6V1F, NR4A3, FRMD6, YPEL3, SLC25A6, MRNIP, AIG1, FGF5, CXXC1, MCRIP2, SPATA12, DENND10, KRTAP2-3, TMEM171, LEMD2,
CCL20, TEX264, ABHD2, NHP2, DUSP5, LSM7, GDPD5, PIEZO1, COL13A1, YWHAB, RPS2, MRPS34, N4BP3

Decreased expression (338):
TPM1, TMSB4X, KRT17, CLPTM1L, KRT80, CRYAB, MAGED1, HSPB1, SPARC, CPA4, PCLO, TAGLN, EDN2, PDLIM1, KRT81, FSTL1, S100A10, STMN1, HAPLN1, DHRS2, SERPINE1, MYL6, MYL9, CLU, FHL2,
MDK, COL1A1, UCP2, TRIM58, IGFBP5, ACTG1, HRCT1, ACKR3, CXCL14, TMSB15B, SERPINH1, SOX4, MARCKSL1, LOXL1, ANXA8L1, TUBB, MMP24, CDC42EP3, LOXL4, BMP4, TCP11L1, CLDN4, CDKN3, SNAPC1, CRABP2,
TNNT2, L1CAM, TGFB2, FOXS1, PCLAF, GADD45B, SLC12A7, LMCD1, ANXA10, CALM2, ALDH3B1, TIMP3, FBXO2, DDB2, NPPB, HMGN3, ZNF404, ALOX5, SELENOW, COL5A1, TUBB4B, CIRBP, SDC2, JPT1, TUFT1,
LRRC37B, CLIC3, SEMA3B, FOLR2, TOP2A, GSTM4, SDK1, TUBB2B, POTEF, AMPH, GLS2, RHOBTB3, KRT75, PLK2, CNN3, MINDY4, CREB3L1, GPC1, SPTAN1, PSRC1, ARL4D, SUMO2, PFDN1, RAB7B, TMEM37,
TYMS, C1orf198, WNT5A, MFAP2, HMGB2, CRLF1, SDC1, GSN, REXO2, CDKN2C, LYPD1, ARVCF, RHOA, CYB5A, S100A2, ARL6IP1, MMP23B, PDLIM2, FXYD6-FXYD2, CDCA3, CGB8, SSBP2, FDXR, MAP1B, GAMT,
RRM2, MN1, KIF20B, EDIL3, CNN1, WNT11, GXYLT2, ADGRG1, YPEL1, CSDE1, SEC31A, TXNRD2, TUBB2A, SOCS1, SAC3D1, ZKSCAN2, KIAA1671, SMAD6, MOXD1, HADH, LAMA5, DKK3, BIRC5, TNNT1, CCDC80,
LYPD6, CNPY4, NF2, RNF141, RAB11FIP1, CBX1, COL16A1, TAGLN2, TP53I3, CAVIN1, C5orf46, NONO, RARRES2, HNRNPA2B1, PRC1, SSC4D, EIF4A2, RBM3, GNAS, RBP1, CNN2, PDLIM7, LRRN1, RBFOX2, KRT8,
TGFBI, AKIP1, PAFAH1B3, CALM3, SMPDL3B, RPS27L, LFNG, CPE, SPIN3, NXN, RAB11FIP4, KIF20A, THRA, PDZD4, KREMEN2, RNF103-CHMP3, WFS1, NOTCH3, STARD8, TRNAU1AP, TNNI3, NANOS3, NEURL1B, SDR39U1, USP46,
DTYMK, GP6, APLP1, FKBP3, RHOB, PTMA, SRSF2, HNRNPD, PLEKHG3, SERPINB6, PRAG1, KRT14, HSPA1A, CAV1, TNS3, P3H2, ZNF283, GLYAT, DYSF, MORF4L1, TUBA1A, TRIM16, CKAP4, CGB3, AKR7A2,
ELFN2, THY1, MPC2, PODNL1, HNRNPA1, CPSF2, TUBA3C, LZTS1, DYNLL1, AOPEP, TUBG1, INPP5D, DAAM2, MOB3B, ARL3, PHLDB2, FZD2, FLOT1, TRIM6-TRIM34, TK1, CCDC3, SUOX, RBMS3, NBPF1, COMMD2,
NAXE, TMEM45A, CFH, ARRDC3, ZXDB, OXCT1, BIRC7, GAS6, SYNPO, RNF187, CDKN2D, CALM1, PDXK, MAB21L4, CMC4, ARHGAP29, S100A4, HR, CALD1, KIF2C, SYTL1, GLIPR2, TENM2, NECTIN4, SHOC1,
GTSE1, ZCCHC3, CD70, MTHFD2, DPEP2, EPHB3, CBX2, CYS1, ZNF572, TROAP, F2R, TMEM255A, LCK, PIF1, UBE2C, GPC4, RDX, TMEM14A, SEPTIN3, COA3, CARD10, PSTPIP2, CDCA8, DGCR2, CASP6,
KDELR3, CTDSPL2, GALNT17, KLC3, SYCP2, MTCL1, NREP, KIF4A, PRAME, TUBA4A, STAU1, DOK7, SRP14, LONP1, HSP90AB1, LOC102724023, C11orf71, KATNAL1, NANOS1, PHF19, ELAVL1, CALB2, RTN3, MXD3, GPX7,
TGM1, GPD2, LDLRAD4, RTL8C, AARD, ANO2, MAGEA11, UBXN2A, HOXD11, ABLIM1, PLEKHG4B, SLC6A16, DCBLD1

Link: https://pubchem.ncbi.nlm.nih.gov/compound/139346228
